# LJP005 MCF7 3H-CGP-60474-0.37

Organism: Homo sapiens
Source: Enrichr library LINCS L1000 Chem Pert
Set type: genes differentially expressed after treatment with a drug or compound
Resource: https://clue.io/

Up-regulated or higher (106):
- AAMDC (adipogenesis associated Mth938 domain containing)
- ACADVL (acyl-CoA dehydrogenase very long chain)
- ACAT1 (acetyl-CoA acetyltransferase 1)
- ACSM3 (acyl-CoA synthetase medium chain family member 3)
- ACTA1 (actin alpha 1, skeletal muscle)
- ACTN2 (actinin alpha 2)
- ADD3 (adducin 3)
- AEBP1 (AE binding protein 1)
- ALCAM (activated leukocyte cell adhesion molecule)
- ALDH3A2 (aldehyde dehydrogenase 3 family member A2)
- ALDH5A1 (aldehyde dehydrogenase 5 family member A1)
- AMT (aminomethyltransferase)
- APOD (apolipoprotein D)
- BTN3A2 (butyrophilin subfamily 3 member A2)
- CD59 (CD59 molecule (CD59 blood group))
- CFB (complement factor B)
- CFD (complement factor D)
- CFH (complement factor H)
- CKM (creatine kinase, M-type)
- COL5A2 (collagen type V alpha 2 chain)
- COQ8A (coenzyme Q8A)
- DDX3Y (DEAD-box helicase 3 Y-linked)
- DES (desmin)
- DNAJC12 (DnaJ heat shock protein family (Hsp40) member C12)
- EIF1AY (eukaryotic translation initiation factor 1A Y-linked)
- ENO3 (enolase 3)
- EPCAM (epithelial cell adhesion molecule)
- FABP4 (fatty acid binding protein 4)
- FHL1 (four and a half LIM domains 1)
- FKBP11 (FKBP prolyl isomerase 11)
- FOLR1 (folate receptor alpha)
- GFPT1 (glutamine--fructose-6-phosphate transaminase 1)
- HAPLN1 (hyaluronan and proteoglycan link protein 1)
- HPGD (15-hydroxyprostaglandin dehydrogenase)
- HSD17B4 (hydroxysteroid 17-beta dehydrogenase 4)
- ITGA4 (integrin subunit alpha 4)
- KHDRBS3 (KH RNA binding domain containing, signal transduction associated 3)
- KLHL41 (kelch like family member 41)
- KRT18 (keratin 18)
- LAPTM4B (lysosomal protein transmembrane 4 beta)
- LEF1 (lymphoid enhancer binding factor 1)
- MAGED1 (MAGE family member D1)
- MAOA (monoamine oxidase A)
- MAP1B (microtubule associated protein 1B)
- ME2 (malic enzyme 2)
- MEIS1 (Meis homeobox 1)
- MMP7 (matrix metallopeptidase 7)
- MPP1 (MAGUK p55 scaffold protein 1)
- MSRA (methionine sulfoxide reductase A)
- MYH2 (myosin heavy chain 2)
- MYL1 (myosin light chain 1)
- MYL2 (myosin light chain 2)
- MYOT (myotilin)
- NEB (nebulin)
- NMU (neuromedin U)
- NREP (neuronal regeneration related protein)
- P4HB (prolyl 4-hydroxylase subunit beta)
- PAN2 (poly(A) specific ribonuclease subunit PAN2)
- PCK1 (phosphoenolpyruvate carboxykinase 1)
- PDE4DIP (phosphodiesterase 4D interacting protein)
- PFKM (phosphofructokinase, muscle)
- PGK1 (phosphoglycerate kinase 1)
- PHKB (phosphorylase kinase regulatory subunit beta)
- PLA2G2A (phospholipase A2 group IIA)
- PLCB4 (phospholipase C beta 4)
- PLS3 (plastin 3)
- PRDX3 (peroxiredoxin 3)
- PRKAR2B (protein kinase cAMP-dependent type II regulatory subunit beta)
- PRKCQ (protein kinase C theta)
- PYGM (glycogen phosphorylase, muscle associated)
- RAB2A (RAB2A, member RAS oncogene family)
- RCAN1 (regulator of calcineurin 1)
- RGS2 (regulator of G protein signaling 2)
- RIDA (reactive intermediate imine deaminase A)
- RPS4Y1 (ribosomal protein S4 Y-linked 1)
- S100A2 (S100 calcium binding protein A2)
- S100A7 (S100 calcium binding protein A7)
- SCNN1A (sodium channel epithelial 1 subunit alpha)
- SEL1L3 (SEL1L family member 3)
- SERPINE1 (serpin family E member 1)
- SERPINE2 (serpin family E member 2)
- SH3BGR (SH3 domain binding glutamate rich protein)
- SH3YL1 (SH3 and SYLF domain containing 1)
- SLC26A2 (solute carrier family 26 member 2)
- SLC39A4 (solute carrier family 39 member 4)
- SORD (sorbitol dehydrogenase)
- SPARC (secreted protein acidic and cysteine rich)
- STEAP1 (STEAP family member 1)
- TCAP (titin-cap)
- TLR4 (toll like receptor 4)
- TMEM45A (transmembrane protein 45A)
- TNNC1 (troponin C1, slow skeletal and cardiac type)
- TNNC2 (troponin C2, fast skeletal type)
- TNNI1 (troponin I1, slow skeletal type)
- TNNI2 (troponin I2, fast skeletal type)
- TNNT1 (troponin T1, slow skeletal type)
- TPM2 (tropomyosin 2)
- TPM3 (tropomyosin 3)
- TRIB2 (tribbles pseudokinase 2)
- TSPAN12 (tetraspanin 12)
- TSPAN13 (tetraspanin 13)
- TSPAN8 (tetraspanin 8)
- TTN (titin)
- TYRP1 (tyrosinase related protein 1)
- UCHL1 (ubiquitin C-terminal hydrolase L1)
- VIM (vimentin)

Down-regulated or lower (152):
ABCG2, ADM, ADNP, ADO, AHR, ARID4B, ASF1A, ATF5, ATP1B1, AURKA, AUTS2, BAG5, BAMBI, BCL10, BRPF1, C1QA, CADM1, CCNE2, CCNF, CDC25A, CDC42EP4, CDCA4, CDK17, CDKN1B, CEBPA,
CLP1, CYP1B1, DCLK1, DDIT4, DDX28, DENND1B, DMD, DNAJB1, DNTTIP2, DUSP2, DUSP4, DUSP5, DYRK2, EGR1, EGR2, EGR3, EIF5, ELF1, ESR1, FA2H, FASTKD5, FLRT3, FOXC1, FOXD1, FOXO1,
FZD7, GABPB1, GATA3, GNAS, GTF2B, HES1, IER2, IER3, IER5, IGF1R, IKBKE, JADE2, JMJD6, JUNB, KEAP1, KIN, KLHL9, LUM, MAD2L1BP, MAFB, MAFF, MAGEA3, MAK16, MAPK6, MCL1,
MED17, MFAP5, MMP12, MMP9, MSL2, MTF2, MYC, NAT1, NCK1, NET1, NFIL3, NFKBIA, NGDN, NRIP1, OLFML2A, PDE4B, PER2, PLEKHF2, PLK2, POLR1C, PRDM2, PRR15L, PTGER4, PTN, PTPRO,
RANBP6, RBM15, RIOX1, RLF, RNF111, RNF138, RPP38, RRAS2, RRS1, SCAF8, SERTAD2, SF3B4, SGK1, SIAH1, SLC30A1, SLC7A8, SMAD7, SMG8, SNAI2, SOX4, SOX9, SPP1, STAM, SUB1, TASOR2,
TBC1D9, TBCC, TBPL1, TFAP2A, TFAP2C, TIMM9, TIPARP, TLK2, TM4SF1, TOB1, TOB2, TRIM36, TSC22D2, TSKU, TSPYL5, USP1, WEE1, WNT5A, XBP1, XIST, YTHDF1, ZCCHC2, ZCCHC8, ZFP36L2, ZNF14,
ZNF217, ZNF432
